CPC009 PC3 6H-BRD-A98444709-10.0
Homo sapiens, Enrichr library LINCS L1000 Chem Pert

Set type: genes differentially expressed after treatment with a drug or compound
Resource: https://clue.io/

Up-regulated or higher (6):
- ITCH (itchy E3 ubiquitin protein ligase)
- ANGEL2 (angel homolog 2)
- PHGDH (phosphoglycerate dehydrogenase)
- CCND2 (cyclin D2)
- WASHC3 (WASH complex subunit 3)
- NCR1 (natural cytotoxicity triggering receptor 1)

Down-regulated or lower (7):
PHKB, NOS3, CDKN2D, PCM1, AKT1, PDE4DIP, ACSBG1
